Organism: Homo sapiens
Source: Harmonizome dataset CMAP Signatures of Differentially Expressed Genes for Small Molecules
Set type: small molecule perturbation
Association: gene-small molecule associations by differential expression of gene following small molecule perturbation
Measurement: gene expression by microarray

Increased expression (99):
- ADAM22 (ADAM metallopeptidase domain 22)
- APC (APC regulator of Wnt signaling pathway)
- ARC (activity regulated cytoskeleton associated protein)
- ARHGAP26 (Rho GTPase activating protein 26)
- ARHGAP44 (Rho GTPase activating protein 44)
- ARID4B (AT-rich interaction domain 4B)
- ATP2A3 (ATPase sarcoplasmic/endoplasmic reticulum Ca2+ transporting 3)
- BAZ1B (bromodomain adjacent to zinc finger domain 1B)
- BBC3 (BCL2 binding component 3)
- BCL11B (BCL11 transcription factor B)
- BCL2 (BCL2 apoptosis regulator)
- BLTP3B (bridge-like lipid transfer protein family member 3B)
- C3orf18 (chromosome 3 open reading frame 18)
- CA1 (carbonic anhydrase 1)
- CADM4 (cell adhesion molecule 4)
- CILK1 (ciliogenesis associated kinase 1)
- CLTB (clathrin light chain B)
- COL6A1 (collagen type VI alpha 1 chain)
- DAPK2 (death associated protein kinase 2)
- DDC (dopa decarboxylase)
- DGCR2 (DiGeorge syndrome critical region gene 2)
- DNAJB5 (DnaJ heat shock protein family (Hsp40) member B5)
- DTX2 (deltex E3 ubiquitin ligase 2)
- EEIG1 (estrogen-induced osteoclastogenesis regulator 1)
- EPHA1 (EPH receptor A1)
- ERN2 (endoplasmic reticulum to nucleus signaling 2)
- ERO1B (endoplasmic reticulum oxidoreductase 1 beta)
- F5 (coagulation factor V)
- FAM174B (family with sequence similarity 174 member B)
- FBXW10B (F-box and WD repeat domain containing 10B)
- GAS7 (growth arrest specific 7)
- HEXA (hexosaminidase subunit alpha)
- HHAT (hedgehog acyltransferase)
- HNF1B (HNF1 homeobox B)
- HOMER3 (homer scaffold protein 3)
- HROB (homologous recombination factor with OB-fold)
- HS1BP3 (HCLS1 binding protein 3)
- IFT70A (intraflagellar transport 70A)
- INPP4A (inositol polyphosphate-4-phosphatase type I A)
- ITPR3 (inositol 1,4,5-trisphosphate receptor type 3)
- KCNJ14 (potassium inwardly rectifying channel subfamily J member 14)
- KCTD13 (potassium channel tetramerization domain containing 13)
- KDM5A (lysine demethylase 5A)
- KLHL22 (kelch like family member 22)
- LDLRAD4 (low density lipoprotein receptor class A domain containing 4)
- MAP2K5 (mitogen-activated protein kinase kinase 5)
- MAPK8IP3 (mitogen-activated protein kinase 8 interacting protein 3)
- MASP2 (MBL associated serine protease 2)
- MC1R (melanocortin 1 receptor)
- MIIP (migration and invasion inhibitory protein)
- MINDY2 (MINDY lysine 48 deubiquitinase 2)
- MYO1F (myosin IF)
- NDUFA5 (NADH:ubiquinone oxidoreductase subunit A5)
- NEK11 (NIMA related kinase 11)
- NFX1 (nuclear transcription factor, X-box binding 1)
- NPHS2 (NPHS2 stomatin family member, podocin)
- NPIPB3 (nuclear pore complex interacting protein family member B3)
- OLFML2A (olfactomedin like 2A)
- PCYT2 (phosphate cytidylyltransferase 2, ethanolamine)
- PITX1 (paired like homeodomain 1)
- PLD1 (phospholipase D1)
- PLVAP (plasmalemma vesicle associated protein)
- PPIL2 (peptidylprolyl isomerase like 2)
- PPP3R1 (protein phosphatase 3 regulatory subunit B, alpha)
- PRKACA (protein kinase cAMP-activated catalytic subunit alpha)
- PSG11 (pregnancy specific beta-1-glycoprotein 11)
- RAD52 (RAD52 DNA repair protein)
- RCN3 (reticulocalbin 3)
- RETREG1 (reticulophagy regulator 1)
- RGS12 (regulator of G protein signaling 12)
- RGS5 (regulator of G protein signaling 5)
- RPS6KA2 (ribosomal protein S6 kinase A2)
- RRP12 (ribosomal RNA processing 12 homolog)
- RTEL1 (regulator of telomere elongation helicase 1)
- RUNX1 (RUNX family transcription factor 1)
- RUNX1T1 (RUNX1 partner transcriptional co-repressor 1)
- SAP30 (Sin3A associated protein 30)
- SFXN3 (sideroflexin 3)
- SHOX2 (SHOX homeobox 2)
- SLC15A1 (solute carrier family 15 member 1)
- SLC6A9 (solute carrier family 6 member 9)
- SNCG (synuclein gamma)
- SORBS1 (sorbin and SH3 domain containing 1)
- SORT1 (sortilin 1)
- STOML1 (stomatin like 1)
- TJAP1 (tight junction associated protein 1)
- TMCC1 (transmembrane and coiled-coil domain family 1)
- TMEM231 (transmembrane protein 231)
- TNFRSF25 (TNF receptor superfamily member 25)
- USP34 (ubiquitin specific peptidase 34)
- VPS37A (VPS37A subunit of ESCRT-I)
- WAS (WASP actin nucleation promoting factor)
- XYLB (xylulokinase)
- YIPF4 (Yip1 domain family member 4)
- ZBTB43 (zinc finger and BTB domain containing 43)
- ZNF407 (zinc finger protein 407)
- ZNF492 (zinc finger protein 492)
- ZNF528 (zinc finger protein 528)
- ZNF550 (zinc finger protein 550)

Decreased expression (96):
IFNA2, P2RY1, EDIL3, LY6G6C, PKD1L1-AS1, NIPAL2, PIGQ, LSM14B, ZNF84, BTF3P12, LIME1, DCAF13, RSPH14, ASPHD1, TLR2, IQCC, RAC3, MGC12488, PPP2R3B, GCNT2, ART1, PRSS22, CORT, FRMD8, RFPL1S,
FCF1, ZNF574, GAREM1, NPM3, RNF146, ISYNA1, H2BC11, HOMER2, BEND5, CARD8, ZNF225, H2BC17, YPEL1, LRRK1, CAPN15, GSTCD, MAST3, C1orf21, LRP3, CCDC85C, EXD3, NTF3, CIDEB, IFIT3, TINAGL1,
STEAP4, GALT, COX6A2, HOXA6, FBXO2, ATAD5, MUC3A, ANKFY1, SLC3A1, PRKG2, ABCB8, STK16, DNAJA4, PARP3, HOXC5, IKZF5, SCN1B, MBTPS2, OSMR, CLCN6, MGAT4A, TRIM25, GPRIN2, H1-4, ZBTB6,
ZNF446, CENPO, TMEM242, PGPEP1, SCUBE3, GDAP1, MTERF4, ANP32A-IT1, ARHGEF1, ASAP1-IT1, FIG4, RTL10, CBLIF, PPP1R3C, EGF, MFHAS1, HPN, PAK1, HSD17B8, SULT1B1, CUZD1

Set: metampicillin-5115
